Gene set: BRD-K89692698_-666_SW620_6.0_h_160.0_um
Species: Homo sapiens
Database: Harmonizome dataset LINCS L1000 CMAP Signatures of Differentially Expressed Genes for Small Molecules
Set type: small molecule perturbation
Association: gene-small molecule associations by differential expression of gene following small molecule perturbation
Measurement: gene expression by L1000 assay

Increased expression (59):
- 1060P11.3
- ALDH5A1 (aldehyde dehydrogenase 5 family member A1)
- AMIGO2 (adhesion molecule with Ig like domain 2)
- APOD (apolipoprotein D)
- ARG2 (arginase 2)
- AZGP1 (alpha-2-glycoprotein 1, zinc-binding)
- BPTF (bromodomain PHD finger transcription factor)
- C6orf62 (chromosome 6 open reading frame 62)
- CCNG2 (cyclin G2)
- CDC42EP3 (CDC42 effector protein 3)
- CLGN (calmegin)
- CLU (clusterin)
- COBL (cordon-bleu WH2 repeat protein)
- DDIT4 (DNA damage inducible transcript 4)
- DOK5 (docking protein 5)
- DSG2 (desmoglein 2)
- DUSP2 (dual specificity phosphatase 2)
- DUSP6 (dual specificity phosphatase 6)
- EDN1 (endothelin 1)
- EGR1 (early growth response 1)
- EGR2 (early growth response 2)
- EGR3 (early growth response 3)
- ENPP1 (ectonucleotide pyrophosphatase/phosphodiesterase 1)
- ERBB3 (erb-b2 receptor tyrosine kinase 3)
- GABRP (gamma-aminobutyric acid type A receptor subunit pi)
- GDF15 (growth differentiation factor 15)
- GREM1 (gremlin 1, DAN family BMP antagonist)
- HLA-DQA1 (major histocompatibility complex, class II, DQ alpha 1)
- KLHL24 (kelch like family member 24)
- KRAS (KRas proto-oncogene, GTPase)
- KRT19 (keratin 19)
- KRT7 (keratin 7)
- KRT8 (keratin 8)
- MAN1A1 (mannosidase alpha class 1A member 1)
- MAP7 (microtubule associated protein 7)
- MSMB (microseminoprotein beta)
- NEDD9 (neural precursor cell expressed, developmentally down-regulated 9)
- PDE4B (phosphodiesterase 4B)
- PLPP2 (phospholipid phosphatase 2)
- PRNP (prion protein (Kanno blood group))
- PRUNE2 (prune homolog 2 with BCH domain)
- PTN (pleiotrophin)
- RAB40B (RAB40B, member RAS oncogene family)
- RAI14 (retinoic acid induced 14)
- RGCC (regulator of cell cycle)
- S100A13 (S100 calcium binding protein A13)
- SCN3A (sodium voltage-gated channel alpha subunit 3)
- SEL1L3 (SEL1L family member 3)
- SGK1 (serum/glucocorticoid regulated kinase 1)
- SLC38A1 (solute carrier family 38 member 1)
- SLC38A2 (solute carrier family 38 member 2)
- SYT1 (synaptotagmin 1)
- TCTA (T cell leukemia translocation altered)
- TMSB15A (thymosin beta 15A)
- TNFRSF21 (TNF receptor superfamily member 21)
- TPR (translocated promoter region, nuclear basket protein)
- TRIB3 (tribbles pseudokinase 3)
- VAMP1 (vesicle associated membrane protein 1)
- ZNF12 (zinc finger protein 12)

Decreased expression (36):
- AKAP8 (A-kinase anchoring protein 8)
- ALDH1A1 (aldehyde dehydrogenase 1 family member A1)
- BAX (BCL2 associated X, apoptosis regulator)
- BST2 (bone marrow stromal cell antigen 2)
- CDCA4 (cell division cycle associated 4)
- COL2A1 (collagen type II alpha 1 chain)
- CTSZ (cathepsin Z)
- CXCL14 (C-X-C motif chemokine ligand 14)
- CXCL8 (C-X-C motif chemokine ligand 8)
- DAPK1 (death associated protein kinase 1)
- DNAJC7 (DnaJ heat shock protein family (Hsp40) member C7)
- FBLN1 (fibulin 1)
- FBN2 (fibrillin 2)
- FKBP10 (FKBP prolyl isomerase 10)
- FLRT2 (fibronectin leucine rich transmembrane protein 2)
- GALNT2 (polypeptide N-acetylgalactosaminyltransferase 2)
- GRWD1 (glutamate rich WD repeat containing 1)
- HES1 (hes family bHLH transcription factor 1)
- ID1 (inhibitor of DNA binding 1)
- ID3 (inhibitor of DNA binding 3)
- IGFBP6 (insulin like growth factor binding protein 6)
- IL1R2 (interleukin 1 receptor type 2)
- LAMP1 (lysosome associated membrane protein 1)
- MAOA (monoamine oxidase A)
- MSL1 (MSL complex subunit 1)
- PLAC8 (placenta associated 8)
- PLTP (phospholipid transfer protein)
- PTMA (prothymosin alpha)
- REG1A (regenerating family member 1 alpha)
- S100A8 (S100 calcium binding protein A8)
- S100A9 (S100 calcium binding protein A9)
- SLC4A4 (solute carrier family 4 member 4)
- SPRR1A (small proline rich protein 1A)
- SPRR1B (small proline rich protein 1B)
- TSPAN3 (tetraspanin 3)
- TSPAN4 (tetraspanin 4)
